Organism: Homo sapiens
Source: Enrichr library Gene Perturbations from GEO
Set type: genes differentially expressed after knockdown, knockout, mutation or overexpression of the named gene
Resource: http://www.ncbi.nlm.nih.gov/geo/

Up-regulated or higher (234):
ABCC3, ABI3BP, ACSS1, ACTA2, ACTR3C, ADAM28, ADAMTS15, ADGRF1, AFAP1-AS1, AKR1C2, AKR1C3, ALOX5, ANGPT1, ANXA8, ARHGEF34P, ARHGEF5, ARNT2, AS3MT, ATP6V0A4, ATP9A, AVPI1, BDKRB1, C2, C3, C5,
C5orf63, CA12, CA5BP1, CALB2, CALCR, CASK, CASP2, CCDC3, CDA, CDH1, CDK15, CEMIP, CERS4, CLDN4, CLU, CNKSR1, COL12A1, CRISPLD2, CRLF2, CSF2RA, CST7, CTSH, CTSS, CXCL16, CYP1B1,
DENND2D, DNAH2, DNM3, DPP4, DPY19L2P2, DRC11, DUSP10, E2F8, EBP, EPHX1, ERV3-1, ETS2, EVI2A, FAM86B1, FAM86C1P, FAXDC2, FBXW10, FLG, FLJ16734, FLVCR2, FOLR1, FOXRED2, FPR1, FUNDC1, FZD7,
GALNT12, GASK1B, GCLM, GLIPR2, GNAO1, GNG11, GPX7, GREB1L, GRIK4, GRPR, GSTP1, GYG2, HCP5, HFE, HSD3B1, ICA1L, ICOSLG, ID1, ID3, IFI27, IFIT1, IFITM10, IL1R1, IL32, IL7R,
ILDR2, JCAD, KCNE1, KDM6A, KITLG, KRT7, KRT80, KU-MEL-3, L1CAM, LAMB1, LBH, LCN2, LGALS12, LINC00654, LOC100506990, LOC653653, LOXL4, LPCAT2, LRIG1, LRRC61, LRRN4, LUM, LY6E, MAMDC2, MAPRE3,
MATN2, MBTPS2, MEST, MIR147B, MMP24, MRPS33, MUC1, MVB12B, MX1, MYLK, NANOS1, NEDD9, NFE4, NMRAL2P, NUP210, ODAPH, OR2A1, OXTR, PARD6B, PATJ, PAX8-AS1, PBX1, PCBD1, PCBP3, PDE7B,
PDE9A, PIR, PLA2R1, PLEKHA7, PLEKHS1, PLPP4, PNPLA4, PON2, PON3, PPME1, PRLR, PRPS2, PSG5, PSG7, PTCH1, PTK2B, PUDP, RARRES2, RASD2, RBM47, REPIN1, REPS2, RGN, RHOD, RNF144A,
RRP1B, RSAD2, RTL3, S100A4, SAA1, SAA2, SAA4, SCARA3, SCARNA9L, SEMA5A, SERPINA1, SH2D4A, SLC16A4, SLC1A3, SLC22A3, SLC29A3, SLC37A1, SLC40A1, SLC47A1, SLC66A3, SLC7A7, SLCO3A1, SLFN13, SNORA59A, SORCS2,
SPINK4, SRPX, STS, SYAP1, TACSTD2, TBL1X, TCTA, TFCP2L1, TFPI2, TGFBR3, TLR2, TMPRSS2, TNFAIP2, TNFRSF9, TRAPPC2, TRIM16, TRIM16L, TRIM29, TRIM61, TSPAN2, UCA1, ULK2, UXS1, VDR, VPS35L,
ZBED10P, ZC3HAV1L, ZFX, ZKSCAN7, ZNF114, ZNF334, ZNF429, ZNF585B, ZNF630

Down-regulated or lower (366):
IGFBP1, WASF3, RBM11, PCDHB5, PARP8, ARAP2, HOMER1, SEMA6A, MAN1A1, ITGA10, EDNRA, ENTPD3, ACTBL2, RPSAP52, PPFIBP1, RIN2, ST8SIA4, RNF180, RADX, MAGEC2, DTNA, FGF5, ADAMTSL1, TENM1, CRISPLD1,
FAM43A, CCND2, RBPMS, SRPX2, RASEF, PGM5P2, TMEM163, CHML, SNTB1, SHISA3, MSI2, TRIML2, ASB1, ENPP5, RBM24, ZG16B, GPR160, TMEM156, PCDH18, MAL2, JAZF1, ITGA2, FLRT2, FOXA2, ATP8A1,
MLLT11, EMB, MAGEC1, TRPS1, ZMAT1, CACHD1, LANCL3, SERPINE2, NR4A2, ELAPOR2, CAMKMT, PAX9, NDNF, ROBO1, H2BC1, DNAAF11, NALCN, JPH1, PCSK5, CPVL, MEIS1, EPHA4, GUCY1B1, NR3C2, DUSP1,
B3GALT1, ENPP1, TSPAN1, FOXP2, ATP10A, FREM2, ANK2, ADAM19, KDR, SYTL2, MIRLET7A2, PHGDH, ST3GAL6, NELL2, GPR37, HHIP, LURAP1L, TSPAN13, PARP15, OR2M5, HID1, HAUS6, MAGI1, PELI2, APBB1IP,
KCNK1, IL7, AK5, NEGR1, CHSY3, VSNL1, AFF3, VLDLR, ETV1, ZNF804A, ADAMTS3, KHDRBS3, TLR4, UBASH3B, SAMD12, SLC4A4, GAREM1, PCDHB4, FIG4, KYNU, CORO2B, CACNG7, ZNF716, CDR1, MMP1,
LYZ, ELMOD1, ZNF204P, MPP7, KCNMB4, PRKG1, ESAM, DRAM1, ANXA10, PCDHB8, OCLN, RAB38, CDKL5, CYP2J2, TMEM74, TPBG, CLEC2B, HDX, OVCH2, DUSP4, AADAT, NLGN1, SNX10, PDGFD, CPM,
FAM107B, UST, MEF2C, PRSS3, F2RL1, PHC1, DPYSL3, JAG1, LCP1, RUNDC3B, PXDN, HAS2, SLCO1B7, PDE5A, TMEM71, PTPN22, ARSJ, KPNA5, KLHL5, CNTNAP3, SPRY1, SLC14A1, SLC44A5, LPXN, ARL15,
MAPKAPK5-AS1, ST6GAL1, PRKAR2B, SSX1, SERPINB4, UTS2B, MANSC1, MITF, SLC4A7, PCDHB2, PTPN13, G0S2, CD24, SNAP91, LRATD2, CPT1C, SCN9A, LDOC1, LRCH2, SRGN, SLCO1B3, SLAIN1, OTULINL, PRKCH, MIPOL1,
TMEM38A, ADGRL2, SEL1L3, HPGD, RPS6KA6, LTBP1, IRAK3, PRSS3P2, PARM1, PCDH20, POLR3G, DLG4, TSPAN8, CNTN1, SLIT2, SLC1A1, BANK1, AGR2, RGMB, PRDM8, SEMA3A, ENPP4, PTGS2, SNORD77, CHRDL1,
PLD5, PRSS1, PAIP2B, RPL22L1, SERPINI1, ZNF704, CST2, CRYZ, DUSP6, RNF182, RHOJ, MYO5C, PDE1C, MIR100, RGS2, OR2M3, SDR16C5, CARD16, SLC16A7, PDLIM5, CXCR4, SLC4A11, LEF1, WDR17, MBNL3,
SLAMF7, KCNS3, ARHGDIB, PLXDC2, CHST9, TMTC2, REEP1, SH3BGRL2, C21orf91, CELF2, NEO1, ICA1, ZFPM2, DAPK1, F2RL2, CCN3, SNORD59A, CEMIP2, GALNT3, CFH, PCDH7, PRSS12, ARMCX2, HOXB9, LPAR1,
ZNF699, PIK3R3, CST4, LGR5, ATP8B2, CSGALNACT2, NMNAT2, FSIP2, SLC10A5, RCAN2, SESN3, SH3BGRL, PITPNC1, SPDEF, PLCE1, SLITRK1, EPB41L4A, SAT1, MFAP3L, CREB5, DSC2, PPP2R2C, RNF128, TRIB1, SCN5A,
CAPRIN2, EPHA7, CHN2, TCP11L2, CASP1, LAMC2, CDH11, ATP6V0D2, PTK7, CLDN7, PLA2G4A, INTS6L, SLITRK6, NCAM2, ITGB8, RORB, ZNF300, TNFRSF10D, KLHL4, GPR63, NAP1L3, CYP2R1, CD96, LRRC8B, DOCK10,
SOCS2, LRRC8C, TENM3, ANKFN1, ADGRL1, SPOCK3, SELL, SATB1, FEZF1, HOOK1, GALNT6, MARK1, VIPR1, KLF7, MMP16, LYPD6B, LRRN1, MAN2A1, ZNF521, HK2, PEAR1, MAML3, IL11, GJA1, TMPRSS15,
CST1, USP44, XK, PKIA, TMEM154, MTMR8, ANTXR2, TC2N, ADAMTS1, NTN4, ASB12, MTSS1, CASP4, CYP24A1, ACSS3, CPE

Set: RRP1B OE human GSE53979 sample 821
Study: GSE53979
